Organism: Homo sapiens
Source: KnockTF
Method: differential expression after knockdown or knockout of a transcription factor or cofactor; direction is not given

Most changed genes, in the source's order (500):
NCAM2, FAM81A, GAB3, GULP1, HOXB9, IGF1, PMEPA1, COL17A1, SLC8A2, SSC5D, LOC100133920, FAM153A, TMEM121, PIGR, FMOD, TNFRSF1B, KCTD19, ADAMTSL3, TSPAN32, SCN5A, MRO, IFI44L, ESRP1, ADAT3, LOC100132215,
LOXL1, HEMGN, PLA2G2A, SPIB, IL12RB2, HLA-DOA, NAV3, SCN4A, CAMK2B, FFAR2, FBXW10B, PIGY, COX6B2, DND1, LY6G5C, SPTB, NID2, ADCY4, GNAO1, COL10A1, PTGS1, ITGB8, LAX1, NHERF4, ADD2,
DNAH11, SHROOM4, DBIL5P, HBA1, GAD1, ZNF681, NIBAN1, TMPRSS4, MYO1F, TMEM232, VIM, GTSF1, GRID1, LOC93432, TKTL1, ZNHIT2, RHAG, NMU, PACRG, CLVS2, ADAM8, TMOD4, NEGR1, CMKLR1, WT1,
HEYL, DES, PHEX, ATP1A3, PRAM1, MDFIC, MYL4, HBE1, HBG2, ZNF418, ENAM, SPOCD1, ZFP91-CNTF, EPB41L4A, IRF4, CACHD1, CLUL1, CFAP161, CD52, TMEM86A, PRSS23, LGALS4, ALOX12, LINC02880, ODAD3,
CAPN9, MMP25, MYOZ3, TDRD12, ATP8A2, ARHGEF37, CNDP1, BST1, CDH26, MMP10, HIC1, HOXC10, PCSK5, SAP25, COPZ2, ST6GALNAC1, PLCL1, PI15, ANK3, ZC3H11D, CCDC73, PCDHGA12, PCDHGA8, C1QTNF1, GYPC,
PTPN7, GIP, TNFSF13B, GRM2, PPIL6, LAMA2, LRRIQ1, HJV, ALOX15B, SOX2, CXXC4, MYH11, CCDC154, DCST2, ZNF578, RND3, RAC2, ZFHX4, CD81, FAM181A, NEFH, IGFBP5, ARTN, CARD14, KCNK5,
VXN, MYO7B, HSPB7, PODN, C5orf47, HRH1, CYP2B6, PRAME, INSIG1, UCP3, LBH, NCAM1, PRSS30P, TRIM54, CREB3L1, PLXNA4, PDX1, ME1, UST, VWA5B2, SLAMF9, ADAMTS9, MITF, RASGEF1A, PCDHGA3,
CEACAM20, SERF1A, HTATIP2, POU2F2, KCNH2, RGS22, CHST11, CYP4F22, MAMLD1, SLC26A4, NRXN2, KSR2, TSGA10IP, FA2H, TSPAN11, EPHA10, RHOD, CD101, C9orf153, TDH, GABRR3, RGS10, FMO1, ADAMTS1, RAPSN,
KIF1A, GATA3, SLC30A3, IRF6, ARHGEF6, DUOXA1, SCN3A, LRRC56, EML5, FUT2, EPHB3, C9orf163, ITGBL1, ARC, DIO2, H2AC15, LDHB, MSN, SRGN, BACH2, PRKAR2B, DGKH, FAM177B, MMP23B, MPO,
CRISPLD2, ITGB3, CAV1, KIF25, GATA5, KIRREL2, ATP1A2, TREM2, ARHGDIG, CYP26B1, ITM2A, XG, BLK, CPEB1, LEF1, PARVB, C1orf54, ADAMTS17, CFAP144, CNFN, PAOX, TMCC3, GLI1, KRT17, REM2,
RADIL, IL23R, CCDC8, GIPC3, COL25A1, FAM13C, KCNH6, CDH15, ZNF628, AKR7L, RBM44, PARP6, ARHGEF10, GOLGA7B, CILP2, GPC5, UTS2R, FUT3, ASB16, IMMP1L, THSD7A, SPINT2, P4HTM, PSG1, PCDHA11,
GLIPR2, ALLC, VEGFD, CFAP157, GATA1, TMC4, FAM151A, SSPOP, HLA-DPA1, GRIP1, PLAU, RIMS4, SSTR1, CSDC2, ARHGAP40, ACTR3C, LRFN4, OBP2A, THBS4, DKK3, KCNQ1, RBFOX1, KCNN2, PLCB4, KLC3,
NPR3, APC2, PCDH17, CD93, PDGFRA, LMO2, SLC16A2, CEP170P1, PLCL2, VCAM1, RNF150, MAP6, AQP4, ABCA13, B3GALT5, LDLRAD2, MAP3K5, CARD11, RBM20, PKHD1L1, HAGHL, SACK1A, ADAMTS2, GALNT7, CTXN1,
FUT4, WNT5B, RAB26, MN1, SEPTIN5, CTRB2, MTRNR2L8, CNGA1, SLC25A34, SRI, LRP2, MYH7, PDE6C, CCDC116, STAC3, FCGR2A, WFIKKN1, STRA6, INCA1, SLC7A8, B3GNT4, MOGAT1, ARHGEF4, WDR93, NTN5,
MAP1A, TPPP, SHISA4, B3GNT8, MEIS3, DNAH10, MED12L, KLK1, SLC45A4, MGAT3, CYP7B1, NRN1L, SELPLG, CD207, LINGO1, ACOT12, ARHGAP30, PCSK1N, SLC23A3, ARAP2, CATSPERG, CCDC102A, TMEM40, DKKL1, KLF1,
CAV2, MIP, TRPM2, MYH15, ABCG1, TMPRSS5, ABO, NFAM1, FPGT-TNNI3K, TMEM59L, MGAM, TEDC1, COL1A1, KLK6, NAALADL2, TNNC2, HES2, LIM2, CPNE7, TMOD1, TMEM158, TECTA, CTCFL, ANGPT2, CDH9,
SPTA1, FZD9, LAIR2, FXYD5, COL6A2, TNFSF14, ENKUR, TMEM151A, TFEB, GRAMD2A, ETV2, TG, PLVAP, DOCK11, DPEP2, TPRXL, ALOXE3, PALM2AKAP2, CCDC85B, ARMH1, CCN6, CLIP4, CARINH, FXYD7, MAMDC4,
PPFIA4, CLEC18B, METRNL, STC1, CCDC136, DLX5, MMP7, GRIN2C, UGT8, FUT1, CFAP65, FRG2B, CARMIL2, ALDH3B1, STAB1, C1QTNF5, HPX, LOC100134368, TEC, RIPOR3, FOXP3, SEMA3C, SLC26A8, ACVR1C, RFPL2,
SPATA12, ST6GALNAC2, TJP3, KRTAP5-9, H3C3, DPYSL4, MEF2C, ZDHHC1, VIPR1, MSI1, TSSK4, GYPE, VSIR, IL12A, GPR153, FLACC1, PRKCB, AGPAT4, CDKL1, TMEM105, MDFI, PLAC8L1, HK1, LIPT2, HOXA2,
MACROD2, FAM41C, LIME1, TANC2, GRAMD1C, C10orf62, GOLGA8IP, CCT6B, RTBDN, FIBCD1, HEATR4, TRIM31, LEMD1, GPR39, S100A2, CDHR5, FBXO27, MST1R, SPDYA, RAB3IL1, CFH, GABRA3, PTGER3, DAPP1, NEBL

Perturbed factor: RBM14 (DataSet_02_03)
